Organism: Homo sapiens
Source: Harmonizome dataset LINCS L1000 CMAP Chemical Perturbation Consensus Signatures
Set type: small molecule perturbation
Association: gene-small molecule associations by differential expression of gene following small molecule perturbation
Measurement: gene expression by L1000 assay

Increased expression (47):
CDC42, SLC26A4, SFRP4, RERGL, MAP2K6, ANK1, CHPT1, GARRE1, CHFR, CCT2, LETM1, LHFPL6, TUBB1, MAPKAPK3, IL23A, ARIH2, THBS4, CLDN14, MAOA, RASA4, CROT, EVI5, AOC3, PSMD9, SEMA3G,
CLCA4, SPINK1, ZDHHC17, OAT, DNM1L, GRIK1, RTF1, LDHA, BTK, PCMTD2, ATMIN, FZD3, RNF41, SAMD9, S100A5, NADSYN1, DOCK3, KISS1, PPP2R1B, CTSZ, TM4SF20, MAST1

Decreased expression (60):
- CHMP4A (charged multivesicular body protein 4A)
- POLR1C (RNA polymerase I and III subunit C)
- KDELR3 (KDEL endoplasmic reticulum protein retention receptor 3)
- ZBBX (zinc finger B-box domain containing)
- SUPT3H (SPT3 homolog, SAGA and STAGA complex component)
- RAB20 (RAB20, member RAS oncogene family)
- NEK11 (NIMA related kinase 11)
- UBA5 (ubiquitin like modifier activating enzyme 5)
- CDK20 (cyclin dependent kinase 20)
- VSIG4 (V-set and immunoglobulin domain containing 4)
- DNAI4 (dynein axonemal intermediate chain 4)
- DLEC1 (DLEC1 cilia and flagella associated protein)
- RIBC2 (RIB43A domain with coiled-coils 2)
- C1QB (complement C1q B chain)
- DNAAF1 (dynein axonemal assembly factor 1)
- C1QA (complement C1q A chain)
- TUBBP5 (tubulin beta pseudogene 5)
- DNAI7 (dynein axonemal intermediate chain 7)
- FBXO11 (F-box protein 11)
- TSNAXIP1 (translin associated factor X interacting protein 1)
- DRC8 (dynein regulatory complex subunit 8)
- APTX (aprataxin)
- PPP2R5D (protein phosphatase 2 regulatory subunit B'delta)
- NPHP4 (nephrocystin 4)
- MPL (MPL proto-oncogene, thrombopoietin receptor)
- FCER1G (Fc epsilon receptor Ig)
- DNAH6 (dynein axonemal heavy chain 6)
- ADARB2 (adenosine deaminase RNA specific B2 (inactive))
- PACSIN2 (protein kinase C and casein kinase substrate in neurons 2)
- AMOT (angiomotin)
- ARID5B (AT-rich interaction domain 5B)
- C11orf16 (chromosome 11 open reading frame 16)
- PLCB1 (phospholipase C beta 1)
- PUF60 (poly(U) binding splicing factor 60)
- CXCR3 (C-X-C motif chemokine receptor 3)
- CLXN (calaxin)
- ADGB (androglobin)
- DNAI1 (dynein axonemal intermediate chain 1)
- CUL9 (cullin 9)
- SOX30 (SRY-box transcription factor 30)
- PCID2 (PCI domain containing 2)
- TLE4 (TLE family member 4, transcriptional corepressor)
- ZDHHC8BP (ZDHHC8B, pseudogene)
- SOX5 (SRY-box transcription factor 5)
- CFAP45 (cilia and flagella associated protein 45)
- FLRT1 (fibronectin leucine rich transmembrane protein 1)
- GALK2 (galactokinase 2)
- NSFL1C (NSFL1 cofactor)
- NUDT3 (nudix hydrolase 3)
- OR7C1 (olfactory receptor family 7 subfamily C member 1)
- CRIP2 (cysteine rich protein 2)
- CNDP2 (carnosine dipeptidase 2)
- DCUN1D4 (defective in cullin neddylation 1 domain containing 4)
- JMJD6 (jumonji domain containing 6, arginine demethylase and lysine hydroxylase)
- SYNCRIP (synaptotagmin binding cytoplasmic RNA interacting protein)
- EPB41L1 (erythrocyte membrane protein band 4.1 like 1)
- PAM (peptidylglycine alpha-amidating monooxygenase)
- TNIK (TRAF2 and NCK interacting kinase)
- CSNK2A1 (casein kinase 2 alpha 1)
- CARS2 (cysteinyl-tRNA synthetase 2, mitochondrial)

Gene set: BRD-K72128077
